Gene set: Transcriptome-Wide Hur Inhibitor Kh-3 GSE129362 1
Species: Homo sapiens
Database: Enrichr library RNAseq Automatic GEO Signatures Human
Study: GSE129362
Set type: genes differentially expressed between conditions of a GEO RNA-seq study

Up-regulated or higher (250):
TEX19, GABARAPL1, CTSV, INSL4, HLA-DPA1, INHBA, GSTM3, PAN2, CLIP4, RP3-403A15.5, EPG5, RP11-1137G4.4, PAEP, MTRNR2L1, TCP11L2, BLVRB, NRXN2, XIRP2, FBXO32, MUC3A, PCLO, PCNPP3, ZNF83, TXNRD1, EPHX1,
SCN4B, ZNF274, BEX2, ALOXE3, METTL25B, PLCXD2, GNG7, CALB2, TSPAN13, ALOX15B, ANKRD1, DGKD, RUBCNL, MAPK8IP1, MAFK, PTPRR, MTRNR2L6, CPA4, NR1D1, CLU, ZFP69B, RAET1G, MAP3K7CL, ACTBL2, DHRS2,
ZNF585A, KRTAP2-4, CDKN1A, F2RL2, AADACP1, FHL2, ARHGEF2, GTPBP2, SLC25A45, ANXA8, IFTAP, ZNF559, VXN, AP000295.9, LRRK1, RP11-295K3.1, BBS10, ZNF84, SEPTIN4, TMEM145, TRNP1, TPP1, SPX, NLRP10, GTF2IP13,
ATP6V0A1, SPTB, KLRC2, ZSWIM8, PTGS2, C7orf57, SERPINB7, ALDOC, DPYSL3, MTRNR2L12, MYO16, DUSP1, BHLHE40, ZNF558, LRRC15, KIAA1328, SPP1, IL24, SKIL, CFAP70, KIRREL2, CELSR3, SMPDL3B, CALB1, REEP2,
ZNF582, DYRK1B, MFGE8, MTRNR2L8, DDIT3, KIAA0319, HLA-DRB1, CHAC1, KLHL24, NAB2, GPX3, DKK3, LRIF1, SUN3, ZBTB38, CARMIL3, ASB1, RP11-407N17.3, TAGLN3, RTN2, MAP2, ZNF621, CYP1B1, AKR1C3, KIAA0408,
GDF15, TMOD2, MAP1LC3B, SBSN, LRRC23, REEP6, AAMDC, CHMP1B, ESPN, PLCH2, IGSF1, CTIF, DCLK1, IFI30, HDAC9, APLP1, HLA-DQB1, PLEKHB1, MRGPRX4, LILRA3, G6PD, PIWIL2, MCEMP1, ATP1A3, RNF167,
SERPINB2, DNER, IFI6, MEIS3, LAT2, TFPI2, IL1A, SELENOM, RP11-548K23.11, TXNIP, AHNAK2, ARB2BP, SUSD4, YPEL5, NATD1, CRABP2, LRRC49, AADAC, PPP1R15A, ABL2, CDC42EP5, GOLGA8G, ZNF397, FER1L4, MYCT1,
CRIP2, DMBT1, AZGP1, MYO5B, FNBP1P1, BTG1, TMEM45A, RPLP0P2, AC004231.7, ADGRB2, CTSH, ADM2, WDR45, MYLK, GNG2, CYP1A1, LAMA1, DMRT1, LAMA2, ARL3, TCTA, TGM2, TRIB3, THBS3, LA16C-306E5.2,
SLPI, HMCN1, SERPINI1, CH17-264B6.4, PLA2G6, KLHDC7B, SYTL3, ASXL3, NABP1, LRRC53, RP11-467L13.5, SQSTM1, CREG1, UPP1, ITPR1, EREG, CD53, RASGRF1, KRTAP2-3, ZNF697, RND3, ELOVL3, KDM6B, HLA-B, FAM229B,
CALCOCO1, ATP1A2, TPO, HEMK1, EML6, PSG4, HS1BP3, KRT15, MED18, ZDHHC11B, HMOX1, PMEL, STAT4, DCT, NQO2, ENPP2, VWA5A, ABTB1, SCEL, CEBPG, C11orf71, PLIN5, RNASE1, ASNS, ECM1

Down-regulated or lower (250):
ABCB10, ACACA, ACAT2, ACSL4, ACTB, AKT1, ALDH18A1, ALYREF, ANAPC1, ANLN, ANP32A, ANP32E, AP1M2, ARHGAP11A, ARHGDIB, ARL6IP1, ASPH, ASPM, ATF5, ATP5MC1, AURKA, BAZ1A, BID, BIRC5, BOP1,
BUB1, C1QBP, CACYBP, CAVIN2, CBX2, CCNA2, CCNB1, CCNB2, CCNF, CDC20, CDCA2, CDCA3, CDCA7, CDCA8, CDK2AP1, CENPA, CENPE, CENPV, CHD3, CILK1, CIP2A, CIT, COL13A1, CPSF6, CRTAP,
CYC1, CYP51A1, DBF4, DDX46, DEPDC1, DEPDC1B, DHX9, DIS3L, DLGAP5, DPP7, DUSP7, DYNLL1, EHMT2, EMP3, ENG, ENO1, EPB41L3, ESPL1, EVPL, FADS2, FAM120A, FASN, FKBP4, FOSL1, FOXF2,
FSTL1, G2E3, GAPDH, GBE1, GBP1, GINS2, GPX1, GTSE1, H2AX, HDGF, HGH1, HMGA1, HMGB1, HMGB2, HMGB3, HMGCR, HMMR, HNRNPC, HNRNPDL, HNRNPM, HSP90AA1, HSP90AB1, HSPA8, HSPB1, HSPD1,
HSPE1, HSPH1, IFITM2, IFITM3, IGFBP4, INCENP, INSIG1, IPO4, IPO5, KANK2, KIF11, KIF14, KIF18B, KIF20A, KIF20B, KIF23, KIF2C, KIFC1, KIRREL1, KMT5A, KNSTRN, KPNA2, LBR, LDHB, LMNB2,
LRP5, LSS, LYAR, MACROH2A1, MBNL1, MBNL3, MCCC2, MGST1, MRPS34, MSN, MTCL2, NCAPD2, NCS1, NDC80, NHERF2, NIBAN2, NME2, NNT, NPM1, NRK, NT5E, NUP188, NUP210, NUP54, NXF1,
OXCT2, P2RX5, P3H3, PABPN1, PAICS, PCBD1, PCYT2, PDCD5, PDIA3, PDIA4, PEBP1, PFN1, PHYHD1, PIF1, PLAC8, PLAU, PLCB3, PLK1, PLOD3, PLP2, PLXNA2, PPA1, PPIA, PPP1R14B, PRC1,
PRMT1, PRR11, PSMG1, PSRC1, PTMA, PTTG1, PXDN, RACGAP1, RANBP1, RBM14, RBM3, RBMX, RFX7, RP11-618P17.4, RP11-673C5.1, RPS6KA4, RUMY2, RUMY3, SACK1D, SAPCD2, SCARB1, SDC1, SELENOH, SET, SFPQ,
SGO2, SH3PXD2A, SHCBP1, SHMT1, SKP2, SLC17A9, SLC25A5, SMTN, SNRPF, SOCS3, SORBS3, SORD, SPAG5, SPDL1, SPR, SPRY4, SRSF3, SUMO3, TACC3, TAF9B, TATDN2, TAX1BP3, TCF3, TDP1, TEAD2,
TKT, TLE5, TMEM123, TMEM165, TMEM97, TNFAIP2, TNFSF12-TNFSF13, TNS2, TOMM40, TOP2A, TOR3A, TOR4A, TPM4, TPX2, TRIM14, TROAP, TTF2, TUBA1B, TUBA1C, TUBB, TXNDC5, UBE2C, UROD, ZNF395, ZNF618
